# CPC014 PC3 6H-BRD-U51951544-10.0

Organism: Homo sapiens
Source: Enrichr library LINCS L1000 Chem Pert
Set type: genes differentially expressed after treatment with a drug or compound
Resource: https://clue.io/

Up-regulated or higher (87):
- TGM2 (transglutaminase 2)
- IER3IP1 (immediate early response 3 interacting protein 1)
- ITIH4 (inter-alpha-trypsin inhibitor heavy chain 4)
- NOX4 (NADPH oxidase 4)
- DOCK6 (dedicator of cytokinesis 6)
- ZKSCAN4 (zinc finger with KRAB and SCAN domains 4)
- GK (glycerol kinase)
- COPS8 (COP9 signalosome subunit 8)
- OR10J1 (olfactory receptor family 10 subfamily J member 1)
- CAPN9 (calpain 9)
- CDK10 (cyclin dependent kinase 10)
- PTMA (prothymosin alpha)
- ALDH1A3 (aldehyde dehydrogenase 1 family member A3)
- PSORS1C2 (psoriasis susceptibility 1 candidate 2)
- NUDT7 (nudix hydrolase 7)
- PRDM2 (PR/SET domain 2)
- JUN (Jun proto-oncogene, AP-1 transcription factor subunit)
- ATP6V0A1 (ATPase H+ transporting V0 subunit a1)
- B9D2 (B9 domain containing 2)
- ST8SIA3 (ST8 alpha-N-acetyl-neuraminide alpha-2,8-sialyltransferase 3)
- ID4 (inhibitor of DNA binding 4)
- ZNF329 (zinc finger protein 329)
- NPTN (neuroplastin)
- NOS2 (nitric oxide synthase 2)
- RIPOR1 (RHO family interacting cell polarization regulator 1)
- EID1 (EP300 interacting inhibitor of differentiation 1)
- APOE (apolipoprotein E)
- ZBTB24 (zinc finger and BTB domain containing 24)
- TMEM156 (transmembrane protein 156)
- PRDM4 (PR/SET domain 4)
- CCND2 (cyclin D2)
- IGHM (immunoglobulin heavy constant mu)
- KLK13 (kallikrein related peptidase 13)
- PSG3 (pregnancy specific beta-1-glycoprotein 3)
- GYG2 (glycogenin 2)
- SYNRG (synergin gamma)
- CYP2E1 (cytochrome P450 family 2 subfamily E member 1)
- APOOL (apolipoprotein O like)
- NR4A2 (nuclear receptor subfamily 4 group A member 2)
- WNT7A (Wnt family member 7A)
- APAF1 (apoptotic peptidase activating factor 1)
- AMOT (angiomotin)
- LILRB3 (leukocyte immunoglobulin like receptor B3)
- KCNMA1 (potassium calcium-activated channel subfamily M alpha 1)
- KCNA3 (potassium voltage-gated channel subfamily A member 3)
- WSB2 (WD repeat and SOCS box containing 2)
- MDN1 (midasin AAA ATPase 1)
- CPA2 (carboxypeptidase A2)
- COPS7B (COP9 signalosome subunit 7B)
- KIR2DS3 (killer cell immunoglobulin like receptor, two Ig domains and short cytoplasmic tail 3)
- ZWILCH (zwilch kinetochore protein)
- AVEN (apoptosis and caspase activation inhibitor)
- PTPN22 (protein tyrosine phosphatase non-receptor type 22)
- RETSAT (retinol saturase)
- MEIS3P1 (Meis homeobox 3 pseudogene 1)
- PPIA (peptidylprolyl isomerase A)
- HNRNPA3 (heterogeneous nuclear ribonucleoprotein A3)
- TOX4 (TOX high mobility group box family member 4)
- PRAMEF11 (PRAME family member 11)
- CLCNKB (chloride voltage-gated channel Kb)
- NOTCH2 (notch receptor 2)
- TM4SF1 (transmembrane 4 L six family member 1)
- PPFIBP2 (PPFIB scaffold protein 2)
- TG (thyroglobulin)
- ACOX1 (acyl-CoA oxidase 1)
- YIPF1 (Yip1 domain family member 1)
- NR4A3 (nuclear receptor subfamily 4 group A member 3)
- LUM (lumican)
- PROM1 (prominin 1)
- TBC1D1 (TBC1 domain family member 1)
- COX7C (cytochrome c oxidase subunit 7C)
- CDH6 (cadherin 6)
- NR2E3 (nuclear receptor subfamily 2 group E member 3)
- NVL (nuclear VCP like)
- NRG1 (neuregulin 1)
- CTDP1 (CTD phosphatase 1)
- TCF12 (transcription factor 12)
- HBB (hemoglobin subunit beta)
- PLXNB2 (plexin B2)
- DNAJB5 (DnaJ heat shock protein family (Hsp40) member B5)
- NBR1 (NBR1 autophagy cargo receptor)
- IDH3B (isocitrate dehydrogenase (NAD(+)) 3 non-catalytic subunit beta)
- TAF1D (TATA-box binding protein associated factor, RNA polymerase I subunit D)
- CALU (calumenin)
- PHC1 (polyhomeotic homolog 1)
- ADCK2 (aarF domain containing kinase 2)
- IL22RA1 (interleukin 22 receptor subunit alpha 1)

Down-regulated or lower (140):
HNF4G COPS7A FCAR FDFT1 SH3BP5 DERA H4C4 DMAC2L IQGAP1 COL11A2 CAPNS1 GAS2 HEMK1 CDH19 RECK DEPDC5 NUS1P3 STAT5B PCM1 EGFL6 ARSB RHOV MELK ARSD RAD51C
ANGPTL2 AMACR BHLHE40 CASP6 AURKA ITGB3BP NNT C2 CHI3L1 TSPAN3 DAP PSMD2 ARHGAP28 DOC2B EIF2B3 BMP7 DDX3X CALCA CEP83 DPF2 CHRNG FUT7 GOLGA2 LYRM1 HNRNPH2
DOK5 CCHCR1 CCNT2 RPN1 CLDN11 CREBBP PHGDH CCN2 HDAC6 PSME2 ARHGAP25 FAM13A FBXL6 CTF1 CHIC2 EIF4E2 ARID5B BNIP3L HSF1 MTERF3 EDA ABCA6 ATG12 MVB12B CYP27B1
ARHGAP35 LSM14A DYNLT1 DNASE1L1 ACO2 SORBS3 FAM149A CROCC CEP135 DNAI2 CTRL NOSIP IPO9 JMJD6 FUCA1 RAC2 ELAC1 S100A13 AMDHD2 DSG2 HADHA ABCD2 CLDN7 EGFR RXYLT1
IFNA2 ALX3 CD84 CASP3 FKBP4 JPT2 COPZ2 KLHL21 ASB1 ATP5F1D CA4 GJB1 AQP1 AGO2 TMCO1 USP14 CENPM ABCA5 ABCF1 CALM1 DEGS1 HROB SMNDC1 HCG4 YJU2
ATRX COL6A1 ADAM11 FHL2 CCNL1 BABAM2 BTG3 SLC35A1 ATXN7L1 FOXG1 MAPKAPK2 ART1 EED DNAJA3 ARID3B
